Organism: Homo sapiens
Source: Harmonizome dataset Carcinogenome Chemical Perturbation Carcinogenicity Signatures
Set type: small molecule perturbation
Association: gene-small molecule perturbation associations by differential expression of gene following small molecule perturbation
Measurement: gene expression by L1000 assay

Increased expression (21):
CYCS, MAP7, CXCL2, TIMM17B, ADRB2, MLLT11, NR1H2, BACE2, GSTZ1, PRKCH, NUDT9, GNAI1, HPRT1, GPER1, ABHD6, SQOR, CBR3, IKZF1, HYAL2, JADE2, UFM1

Decreased expression (20):
MRPS2, TLR4, RPS4Y1, IARS2, OXA1L, VDAC1, CDC20, LDHD, CCNB2, LAP3, PCCB, HMGCS1, LOC124907782, PECR, PAEP, ADCY7, DRC3, EXD2, NGRN, SLC25A13

Gene list: CRCGN014_HEPG2_3H:E03
n-butyl chloride 40.8 um perturbation at 3 h in HEPG2 (Carcinogenome)
